Set: BRD-K96120749
Species: Homo sapiens
Database: Harmonizome dataset LINCS L1000 CMAP Chemical Perturbation Consensus Signatures
Set type: small molecule perturbation
Association: gene-small molecule associations by differential expression of gene following small molecule perturbation
Measurement: gene expression by L1000 assay

Increased expression (286):
RPL37A, ASAP2, EEF1A1, RPS18, PPIA, HCP5, DNASE1L3, BPHL, RPL23A, IL18R1, SV2C, BTN3A1, MCCC1, SCARB1, TTC13, ICAM3, CD19, BTN3A3, MTERF3, FBXL4, HLA-E, PSMB9, SMPDL3B, SOX5, IGF2R,
ATP11B, CHN1, ZBTB16, KLK11, FN3KRP, GPR161, SIRT5, EPHX1, PRRG4, MDC1, CYP2F1, FLOT1, OPA1, APPBP2, RPL41, PTP4A2, MECR, SELENBP1, TAPBPL, RPLP0, SLAMF7, DCBLD2, AQP6, CACFD1, GFOD1,
PAAF1, SLC48A1, PSEN2, ATP6V1B1, ADRB2, KCNC2, RNF8, PTDSS1, TBP, FOXO1, MUC1, NCBP3, BTN3A2, P2RX4, PPIEL, YES1, DNALI1, ZSCAN9, IDO1, KLK10, VPS41, DDAH2, CHST2, STEAP1B, ADD1,
BAG5, CPQ, ARL2, PRKACA, DTNB, BTN2A2, ARHGAP22, ECI2, PLD1, STK38, MMUT, TTLL1, S1PR2, RRP8, NEO1, UBE2J1, SCAMP2, GIMAP5, RNF144A, TBC1D9, SCGB1A1, RPL31, ZNF358, THAP12, CD22,
HOXA5, HSPB8, RNF208, ADAMTSL2, MCTP1, RAP1GDS1, ACSM3, DHPS, ZNF304, RNASET2, ALPL, FMO3, DOCK4, NTRK1, TNFRSF13B, SMUG1, HLA-DOB, UNC13B, ENTPD4, GFRA3, ACSF2, RPL32, CXCL13, BAG4, C2orf68,
RALBP1, RPL39, EXT2, MPPE1, RNF5, ARIH1, POGLUT1, FCGRT, CNTN2, GAB2, USP39, SUN2, UBE2L6, C2, RPL30, GATA1, IL7R, PIP4K2A, THNSL2, SRPK1, USP24, TP53BP1, LPAR1, BCL2, USP14,
BACE1, MAST4, TMT1A, ITGB7, ADARB2, AGO1, ARAF, FBXO28, LAPTM4B, PCYOX1, LAMP3, SF3B4, HLA-DQB2, ZNF264, BPIFA1, TRIM44, SRPRA, CDC14A, PRKX, DHRS1, MAP3K13, LYPD1, FOXO3, SUOX, RGL1,
TEX261, HIVEP1, NR1H2, GABRP, TACC1, SKIC2, NDUFAF1, PAPOLG, HBZ, SLC16A5, FEZ2, IRGQ, HSD17B8, MRAP, SERPINB6, GAS6, BTD, PIGZ, RPS6KC1, ECHDC3, LAX1, CSF3, MIPEP, AUTS2, GFOD3P,
ACVR1B, C6orf47, GBP1, EPN3, PCCA, TNFSF4, GLO1, NDUFV1, RIPK4, VPS52, UTP25, SNX19, TAP1, RPS23, USP46, CPPED1, PLEKHA4, NPRL3, LRP12, XRCC1, FUT2, PIAS3, ZNF175, HMCES, NCSTN,
STYXL1, KLC1, DUOX1, ILRUN, CYB5R1, A4GALT, BCL7B, SMARCD2, TBC1D17, SDC4, SYT5, NOX5, FANCG, PPP1R26, SRD5A1, OAZ2, TRIM13, EPB41L4A, ADH1C, PTPN14, DPP8, DCAF10, ALX3, BDKRB1, HTATSF1,
NELFE, CTAGE9, HEY2, EPB41L4B, RPS6KB2, VAMP3, MAP3K4, TULP4, HLA-B, RFNG, SUMO1, THADA, USP4, HARS2, STK17A, SPX, IKZF4, EXOC2, SHROOM2, ZMYM4, RPL7A, POLR2B, ZNF606, TMEM8B, SCGB2A1,
RBMS3, TATDN2, SHTN1, RABIF, STAT4, CYLD, SPINT1, ADAMTS8, YJU2B, BRAF, KCNQ4

Decreased expression (355):
IFNA21, KRTAP4-7, NME1, OR2W1, IFNA14, GRM6, EPHB4, SLITRK2, TXNL4B, IFNA16, CRB1, DPY19L2P2, FAM76A, SERHL2, CD5, MAS1, NDUFAF5, PMFBP1, PMCHL1, MSTN, TRIB3, ARHGEF38, AMELX, CDY1, STARD13,
PRDM9, FHL1, PDZK1, TESC, ZC4H2, IFNA10, GPATCH4, SERTAD3, GDF9, SYCP1, GPR19, GABRD, TAS2R13, ZFP37, H3C1, GREM1, PDS5B, DIPK2B, CBX4, MAGEA8, HTR1E, HOXC11, BICDL1, GPA33, NPPB,
SEC61G, ADAM20, GPR85, OR2B2, ZFY, B4GALNT1, IFNA4, LRIF1, TPI1, IFNA17, BAHCC1, CLEC2D, GABRA1, HRK, MN1, S100A4, ZNF335, TNFSF9, MYO15B, VIP, TCP10L, CACNA1C, ADAMTS6, SMIM2, CCDC177,
HPCAL4, RIC3, OR6A2, LRRC37A4P, LAD1, H2BC17, PKDREJ, LSM8, TUFM, MYOZ3, SPHK1, DHRS2, KRT20, EIF2S2, GARNL3, ATP5PO, PEX12, UCN, STK10, H1-0, SH2D1A, ETFA, PKD1, RPH3A, SLC30A3,
TIGAR, DIO2, LGALS4, IFNA7, NR1I2, NDUFB3, PCDHA2, MDH2, MUC13, PRR34, F2RL3, APOBEC1, KRT34, LIPG, CD99, GRIA1, TRIM9, CACNB4, MKRN3, EPCIP, SCCPDH, SSUH2, PPP1R3A, IPO13, ITPR1,
PILRB, MTMR11, SLC7A5, CACNA1G, HIGD2A, INPP5A, NBEAL2, HEXA-AS1, CBX8, HESX1, TEX14, FBXL14, CHGB, OR3A1, LATS1, ACTC1, CDH10, H2BC3, GPR75, TRIM31, LY6H, SLC17A7, RAVER2, KBTBD11, TRAF4,
PNMA2, SPACA1, MAGEA10, MED31, CNNM1, WNT16, DLX2, MAGEA4, LRP2, NKRF, POLG2, ADAMTS12, CETN1, PPBPP2, USH1C, GABRA6, CAPZB, IKZF2, IFIT2, NXT2, USH2A, ACAA2, ACSL6, CHD2, IFT22,
RAB5C, ODAM, MIR9-1HG, PDE6H, KCNIP1, GABRA5, LGI1, CDKL3, ABCD2, CYSLTR2, DOC2A, CBLN1, CALML4, RPL13P5, RAB31, MC5R, VIPR2, CNKSR2, APAF1, RNF185, SGCG, SLC25A6, DNAAF11, TGIF1, H2AC14,
RNF19B, MYD88, SNRPF, OASL, RHPN1-AS1, FBLN2, AGTR2, STYK1, MPC2, KIR2DS4, OAS1, DNMT3B, SLC12A5, NAA11, PRDM12, ZNF675, ALPG, PLK3, KCNA3, TRPA1, NPY2R, NPM1, CALU, KRTAP1-3, PDE12,
MST1R, SLIRP, PIK3R1, NDUFA2, HSPE1, ZXDB, KCNB1, TTC33, ARFGAP3, RAN, ACVR2B-AS1, SIGLEC8, CHRNA6, MGAT4C, LRCH1, TSHR, DNAJA4, PSMA7, SPTB, PAX7, FHOD1, COL1A1, PRCC, ARMC7, HSPA9,
PPEF2, P2RY4, MAGEB3, IMPG2, EIF3M, GSE1, CCNP, PRDX1, OLR1, DUSP2, ELSPBP1, OR10J1, EBNA1BP2, APRT, SLC25A21, TAF7L, AAK1, BAK1, IAPP, MYL3, KRT85, DCK, LINS1, HAUS7, TAS2R3,
MYDGF, HMGXB3, PGF, CAMK2A, PCDH8, MEP1B, DSCR4, UQCRH, MACROH2A1, CCT8, ZNF157, NXPH4, TRPV5, CCT8L2, ST8SIA1, MYT1L, PDCD6, GSK3A, ADAM2, CT55, OR7E24, COL1A2, DHFRP3, GTPBP10, ATP5F1E,
ATP1B2, PCDHGB6, SAMD4A, MCHR1, TM4SF4, NAP1L2, MYOZ2, SEMG1, KRTAP5-8, CDH17, NAP1L3, LRRC75B, MMP1, PRMT5, AHDC1, PGK1, TIMM13, LRTM1, CYLC1, ARL14, CA3, RGS16, DIRAS2, CEP72, COL15A1,
H4C1, NDST3, H2AZ1, TAAR3P, HRH3, ADCY2, LCT, UNC5B, SLC39A14, PIWIL1, OPCML, CAMK4, TRPC5, CLCA3P, OR5I1, KIAA0408, AHCY, CHAT, DGKG, GRM5, JPH3, PLXND1, GRM1, RELN, DNAJC15,
NT5C3A, KLHL1, PDE3B, GGA3, PKMYT1
